Gene list: BACE1
Species: Homo sapiens
Database: Harmonizome dataset CM4AI KOLF21J CRISPRi Gene Perturbation Atlas
Description: beta-site APP-cleaving enzyme 1. Cerebral deposition of amyloid beta peptide is an early and critical feature of Alzheimer's disease. Amyloid beta peptide is generated by proteolytic cleavage of amyloid precursor protein (APP) by two proteases, one of which is the protein encoded by this gene. The encoded protein, a member of the peptidase A1 protein family, is a type I integral membrane glycoprotein and aspartic protease that is found mainly in the Golgi. Multiple transcript variants encoding different isoforms have been described for this gene. [provided by RefSeq, May 2011] (NCBI Entrez Gene Database, 23621)
Set type: gene perturbation
Association: gene-gene perturbation associations by differential expression of gene A following perturbation of gene B
Measurement: gene expression by RNA-seq

Increased expression (219):
RLBP1, NAPSA, SLC6A1, SLC6A3, CARD18, MS4A4A, ZFP57, RAX, PCDHB6, PKP1, ALB, LURAP1L, OR2A25, FPR2, FPR1, TBX20, SCARA5, ME1, HNF4A, TSSK4, FER1L6, GSX2, LRRC14B, DUSP15, VSX1,
BMP5, PTGS1, PTGS2, SULT6B1, SP9, ABCA6, PNLDC1, CORIN, BFSP2, NPIPA8, GJB1, TKTL1, HBA1, GFAP, LRG1, ADH1A, CA6, TNS4, MAGED4, PSTPIP1, GGT5, LY6S, DNAAF8, ANGPTL8, SQOR,
ELFN2, DDC, DUSP8, KRT80, SRGN, TBC1D3L, TAFA3, ELOA2, CIMAP1D, H2BK1, LOC124902436, H3C13, MAJIN, H2BW2, TMEM270, FNDC11, H2BC3, ABCC12, OR1C1, DOK7, SLC9A2, APOBEC1, MIP, TMEM235, OR51B5,
IL31RA, SPMIP10, TRIM60, MAP1LC3C, TIMM13, LSP1, ZNF705A, GATA6, MOV10L1, COX8C, LRRC3C, CCR7, EXOC3L1, TMEM179, CCDC121, IFIT2, ASCL2, KLF4, IL17REL, PPP1R14D, TFAP2D, PCDHGB5, GRIN3B, GABRD, HOPX,
LRRC15, SMIM17, FOSB, IHH, DNAJC22, TMIGD2, CLEC9A, PALMD, DSC1, ANKRD63, ANKRD61, CTAGE9, HHATL, AQP6, ODF4, GSTT2B, CAGE1, HCRT, RAD51AP2, C2CD4A, GAGE10, TSNAXIP1, CTF1, MC5R, AOC1,
LAMB4, ITPKA, PLGLB1, TMEM86B, TRPM8, FKBP1C, USP26, KCNH4, TSPAN16, IFNK, GOLGA8H, TGM6, EIF4E1B, POPDC2, SLC36A3, RGS4, NCR3, CDH17, PRSS33, EPO, LST1, POTEF, GH1, UBXN10, OTOP1,
LRRC74B, RRM2, TNNI3K, STAB2, ZNF576, RBM26, PI4KA, TNFAIP6, INTS12, CCNG1, PCYOX1, KCNK12, APC, LPAR1, CYP3A43, MYH15, FBXW12, ZNF611, CROCC, NACA, UMPS, VAT1L, ZBTB47, ZNF496, SLC51B,
GTF2A1, CTSF, DDX43, LRRC3, PCDHA4, PANX2, NUTM2G, SEC24B, MAP2K6, PTPRD, AKAP12, NRXN1, SCRT2, FIG4, HNRNPD, PIK3CA, CCER2, CHM, SNRNP25, NIF3L1, EIF2AK2, MRM3, SUN2, AIM2, AXIN1,
PDGFA, TESK2, XG, ZNF707, TEX264, RIMS2, POR, RIOX2, FANCM, MRPL40, H6PD, ASXL2, INSC, TBCA, TMEM63A, ZBED8L, DIRAS1, ZKSCAN1, TMEM33

Decreased expression (103):
- PDZRN4 (PDZ domain containing ring finger 4)
- MIEF2 (mitochondrial elongation factor 2)
- EBF2 (EBF transcription factor 2)
- TFEB (transcription factor EB)
- CLVS2 (clavesin 2)
- CLCF1 (cardiotrophin like cytokine factor 1)
- CCDC38 (coiled-coil domain containing 38)
- RNASE1 (ribonuclease A family member 1, pancreatic)
- GRHL3 (grainyhead like transcription factor 3)
- ARGFX (arginine-fifty homeobox)
- TMPRSS15 (transmembrane serine protease 15)
- RGPD5 (RANBP2 like and GRIP domain containing 5)
- CHTF8 (chromosome transmission fidelity factor 8)
- FLNB (filamin B)
- ADCK5 (aarF domain containing kinase 5)
- SH2D7 (SH2 domain containing 7)
- C11orf16 (chromosome 11 open reading frame 16)
- TMEM100 (transmembrane protein 100)
- DNAI7 (dynein axonemal intermediate chain 7)
- VN1R1 (vomeronasal 1 receptor 1)
- LYNX1 (Ly6/neurotoxin 1)
- PLAAT2 (phospholipase A and acyltransferase 2)
- TNFSF9 (TNF superfamily member 9)
- OVOL1 (ovo like transcriptional repressor 1)
- DUSP9 (dual specificity phosphatase 9)
- RRH (retinal pigment epithelium-derived rhodopsin homolog)
- ASXL1 (ASXL transcriptional regulator 1)
- SCN7A (sodium voltage-gated channel alpha subunit 7)
- GNL3L (G protein nucleolar 3 like)
- CCNI2 (cyclin I family member 2)
- SPR (sepiapterin reductase)
- HHIPL1 (HHIP like 1)
- FYB2 (FYN binding protein 2)
- HNRNPK (heterogeneous nuclear ribonucleoprotein K)
- NHSL1 (NHS like 1)
- CRYZL1 (crystallin zeta like 1)
- ARHGEF1 (Rho guanine nucleotide exchange factor 1)
- MSN (moesin)
- RPRM (reprimo, TP53 dependent G2 arrest mediator homolog)
- ARAP2 (ArfGAP with RhoGAP domain, ankyrin repeat and PH domain 2)
- RAB3B (RAB3B, member RAS oncogene family)
- PBX3 (PBX homeobox 3)
- FRMD5 (FERM domain containing 5)
- CYB5R4 (cytochrome b5 reductase 4)
- RXRA (retinoid X receptor alpha)
- ABCB5 (ATP binding cassette subfamily B member 5)
- STEAP1B (STEAP family member 1B)
- WWC1 (WW and C2 domain containing 1)
- NPIPB6 (nuclear pore complex interacting protein family member B6)
- ZFYVE27 (zinc finger FYVE-type containing 27)
- MAP1S (microtubule associated protein 1S)
- CHST11 (carbohydrate sulfotransferase 11)
- ADRA1D (adrenoceptor alpha 1D)
- BOD1L1 (biorientation of chromosomes in cell division 1 like 1)
- HBS1L (HBS1 like translational GTPase)
- FMO1 (flavin containing dimethylaniline monoxygenase 1)
- EPHA5 (EPH receptor A5)
- HCK (HCK proto-oncogene, Src family tyrosine kinase)
- H4C1 (H4 clustered histone 1)
- C1QL3 (complement C1q like 3)
- ZNF19 (zinc finger protein 19)
- NKD2 (NKD inhibitor of Wnt signaling pathway 2)
- STBD1 (starch binding domain 1)
- PP2D1 (protein phosphatase 2C like domain containing 1)
- PARP8 (poly(ADP-ribose) polymerase family member 8)
- LYST (lysosomal trafficking regulator)
- SATB1 (SATB homeobox 1)
- CTPS1 (CTP synthase 1)
- CENPX (centromere protein X)
- CC2D2B (coiled-coil and C2 domain containing 2B)
- PRR19 (proline rich 19)
- KLK1 (kallikrein 1)
- GPLD1 (glycosylphosphatidylinositol specific phospholipase D1)
- VEGFA (vascular endothelial growth factor A)
- SMARCB1 (SWI/SNF related BAF chromatin remodeling complex subunit B1)
- BICDL2 (BICD family like cargo adaptor 2)
- CGN (cingulin)
- AK1 (adenylate kinase 1)
- FOXL2NB (FOXL2 neighbor)
- EXOSC5 (exosome component 5)
- SLC35D4 (solute carrier family 35 member D4)
- BORCS8 (BLOC-1 related complex subunit 8)
- HCN2 (hyperpolarization activated cyclic nucleotide gated potassium and sodium channel 2)
- PABIR3 (PABIR family member 3)
- ARL4D (ARF like GTPase 4D)
- HPS1 (HPS1 biogenesis of lysosomal organelles complex 3 subunit 1)
- NTN1 (netrin 1)
- NEK4 (NIMA related kinase 4)
- RDH11 (retinol dehydrogenase 11)
- RBM45 (RNA binding motif protein 45)
- GLT8D1 (glycosyltransferase 8 domain containing 1)
- COQ2 (coenzyme Q2, polyprenyltransferase)
- SENP1 (SUMO specific peptidase 1)
- RPL39L (ribosomal protein L39 like)
- ENO2 (enolase 2)
- GLB1L3 (galactosidase beta 1 like 3)
- N4BP2 (NEDD4 binding protein 2)
- RAD23B (RAD23 nucleotide excision repair protein B)
- SRCIN1 (SRC kinase signaling inhibitor 1)
- ASNS (asparagine synthetase (glutamine-hydrolyzing))
- TULP4 (TUB like protein 4)
- TMEM141 (transmembrane protein 141)
- TLE3 (TLE family member 3, transcriptional corepressor)
